# Famciclovir-112 mg/kg in Saline-Rat-Bone marrow-3d

Organism: Rattus norvegicus
Source: Enrichr library DrugMatrix
Set type: genes differentially expressed in rat or human cells and tissues after a compound
Resource: https://ntp.niehs.nih.gov/drugmatrix/

Up-regulated or higher (295):
Rasa3 Nme2 Gle1 Fth1 Gpsm3 Btg2 Rere Maf Larp4b Ube2j2 Vdac2 Scn4a Hmbs Coxfa4l3 Ppp4r3a Pck2 Tmem14c Lcp1 Septin5 Abtb1 Gtf2h5 Cib1 Uba2 Snrpb Ran
Mdc1 Ptpn11 Cdk11bl1 Tmcc2 Jchain Etnk1 Nisch Stard7 Glod5 Ttyh3 Prf1 Asxl1 Clk3 Emc3 Rbm25 Smox Diaph1 Arrb2 Rsad2 Mybl2 Igfbp5 Mrpl53 Msl2 Fam120a Usp5
Spon2 Zc3h15-ps3 Gldc Kifc1 Mrps35 Ctbp1 Samd9 Ptpa Arhgap11a Hectd1 Atp6v0b Galnt2 Memo1 Sh3bgrl3 Ybx3 Wdr1 Tnf Ece1 Lrba Lamp1 Tmod1 Kmt2c Rab24 Prg2 Flna
Usp7 Cic Espl1 Gripap1 Ccl6 Drosha Plac8 Rnasel Pacc1 Mau2 Dohh Lypla2 Wbp1l Morc3 Son Vdac3 Tagln2 Ewsr1 Ccnt2 Auh Adora3 Popdc2 Tardbp Hypk Mta2
Ghdc Rnpc3 Mfn2 Myo9b Gypc Clta Ranbp9 Mmp2 Fam117a Irf7 Cavin2 Rps11 Lyl1 Chmp5 Tyrobp Pts Hk1 Smap2 Minpp1 Cd37 Dhx38 Skap2 Krcc1 Med1 Ankrd13c
Cd2bp2 Ldhal1 Srrm2 Nup210 Kcna2 Uqcrh Baat Ldha Msrb1 Zfp644 Myl11 Sars1 Fbxo11 Triobp Srsf5 Dnajc9 Mthfd2 Acd Nptxr Wbp2 Tfrc Rrp7a Pan3 Amfr Acta1
Farsb Hspa8 Fcmr Alpk3 Ikzf5 Gp5 Cxxc5 Ncapd2 Fgl2 Fermt3 Sf3b3 Inhbe Zfand6 Capn15 Pkd2 Mki67 Tacc3 Uhrf2 Serpini2 Jmjd1c Pabir1 Nin Incenp HIAT1 Src
Ctla2a B3GNT1 Qki Psmb4 Rps17 Prpf38b Rgs17 Irf9 Myef2 Banf1 Katnbl1 Eif5b-ps1 Hmgb1 Hip1 Stmn1 Atp2b1 Hrg Fcna Zc3h7a Tsc22d4 Tacr1 Lgals3bp Nup93 Marchf6 Golga4
Pgap6 Ptprj Fhl1 Psme2 Gda Cnot10 Nufip1 Lig4 Xpo1 Btf3 Rnps1 Pklr Zdhhc20 Lsm14a Ywhah Rrm1 Pcbp1 Vps72 Rai14 Vwf Cdc42ep3 Trappc2 Ubxn6 Mrps5 Fam193b
Faap24 Rpia Nedd4l Cxcl12 Foxn3 Cnpy3 Txnip F5 Rps7-ps20 Zfc3h1 Dut Dync1i2 Dot1l Trappc13 Nfe2 Cpeb4 Vps51 Dapk1 Sdcbp Xab2 Myh9 Rbm3 Notch2 Rpl23 Glul
Usp2 Anp32e Stt3b Acyp1 Ypel4 Hnrnpm Tln1 Abcb10 Cep85 Rmnd5a Exoc3l4 Cbln2 Pola2 Urod Slc30a9 Akt2 Runx1 Rpl6 Papss1 Fam98c Ankrd10 Cdca4 Haus4 Usp18 Sertad2
Wdr13 Chd4 Gsta2 Hmgn1 Dyrk2 Psmd2 Pdlim1 Mrfap1 H2az2 Rps8 Atp5f1a Rac1 Akap17a Syvn1 Tm9sf1 Adra1b Mgat3 Npy Lcp2 Lyz2

Down-regulated or lower (305):
Acadl, Acp5, Acsl4, Acta2, Actl6a, Adss2, Aif1, Akr1a1, Alad, Alas2, Alox5ap, Anapc5, Anp32a, Anxa1, Ap1s2, Ap2m1, Arf5, Arhgap45, Arhgdib, Atg101, Atosb, Atp1b3, Atp5mc2, Atp5mc3, Atp5pb,
Atp5po, Atp6v1a, Atp6v1c1, Babam1, Babam2, Bach1, Bcas2, Bloc1s2, Bnip3l, Bola1, Bpgm, Bri3, Bsg, Bzw1, C17h6orf62-ps1, C1h11orf58, C1qa, C1qbp, C1qc, Ca2, Calm2, Canx, Capg, Ccdc59, Ccni,
Cd36, Cd48, Cd53, Cd63, Cdc25b, Cdc42, Cdc50a, Cdca8, Cdipt, Cdk1, Cdkn2c, Cdr2, Cenpt, Clk4, Clns1a, Cnn2, Col10a1, Col1a1, Col9a2, Copb2, Cope, Cops9, Cox7b, Creg1, Ctsz,
Cyb561a3, Cyb5a, Cycs, Ddx6, Degs1, Dek, Dhrs1, Dnmt1, Dstn, Dus1l, Dynll1, Eef1g, Eif2s1, Eif4a1, Eif4e2, Eif4g2, Eif5, Emb, Emc6, Erp29, Fbxo7, Fcnb, Fech, Fen1, Fip1l1,
Gabarap, Gadd45a, Gata1, Gbe1, Gdi2, Ggh, Gnai3, Gpc1, Gpnmb, Gstp1, Hck, Hemgn, Hipk1, HIST1H4B, Hmga2, Hnrnpa1, Hnrnpf, Hnrnpk, Hopx, Hp, Hprt1, Hspa5, Ibsp, Idh3g, Ier2,
Ifit1, Il2rg, Ints14, Itm2c, Itpa, Kars1, Kdelr2, Kel, Khk, Pnp, Lage3, Lamtor1, Larp7, Lbr, Lcn2, Lig1, LOC100912041, LOC366772, LOC685548, Lrg1, Lsp1, Macroh2a1, Mag, Mat2b, Mbd3,
Med25, Mgst1, Mmp14, Mmp9, Mob1a, Mpst, Mrpl9, Mvd, Nap1l4, Ndel1, Ndufb10, Nedd4, Nedd8, Nkg7, Nlgn2, Npm1, Nsa2, Nubp1, Nudt21, Nudt4, Nup88, Ola1, Osbpl9, Ostf1, P4hb,
Pcna, Pcolce, Pdia3, Pgam1, Pgls, Phb2, Phospho1, Pi4ka, Plcl2, Pld2, Plod2, Pnrc2, Polr2g, Ppa1, Ppp1ca, Ppp1cc, Ppp1r18, Ppp2ca, Ppp2r1b, Ppp3ca, Prdx1, Prdx2, Prdx4, Prelid1, Prph,
Prr13, Prr14, Psma1, Psma2, Psma4, Psmb10, Psmb3, Psmb7, Psmc2, Psmc4, Psmd13, Psmd4, Psmd6, Psme4, Psmg1, Ptpn6, Pttg1ip, Puf60, Rab11b, Rab27a, Rab6a, Rack1, Rb1, Rbis, Rbm17,
Rbm8a, Rcn3, RGD1561181, RGD1564906, RGD1565157, Rhog, Rnaset2, Rnpep, Rpl10, Rpl10a, Rpl12, Rpl21, Rpl29, Rpl32, Rpl39, Rps15, Rps19, Rps20, Rps3a, Rpsa, RT1-Da, RT1-DMb, S100a4, S100a9, Sae1,
Samm50, Sbk1, Sdf2l1, Selenop, Septin9, Serp1, Sert1, Sike1, Slc16a1, Slc25a3, Slc38a2, Smad5, Snw1, Snx3, Sod1, Sparc, Spcs3, Spp1, Srgn, Srsf11, Stk10, Stradb, Sub1, Swi5, Taldo1,
Tbca, Timm23, Tk1, Tle5, Tmed10, Tmed7, Tmem50a, Tmpo, Tnc, Top1, Tprg1l, Tpt1, Trim28, Trir, Tspan8, Tuba1b, Tubb5, Txn1, Ube2b, Ube2z, Ubl4a, Ubqln1, Ubqln4, Uqcrc2, Use1,
Vim, Vps25, Ybx1, Ypel3, Zup1
